KRT19
Homo sapiens, CM4AI KOLF21J CRISPRi Gene Perturbation Atlas, Harmonizome

Up-regulated genes (238):
A1CF, AANAT, ADAMTSL2, ADRB1, AGXT2, AIPL1, ALDH8A1, ALLC, AMER3, ANGPT2, ARHGAP18, ARHGDIB, ASAH2, ASB4, ASCL1, ASGR2, ATOH8, BAAT, BMP3, BRIP1, C17orf107, C18orf32, C1orf87, C2CD5, CACUL1,
CATSPERZ, CCDC38, CCDC78, CD7, CDC20B, CDCP2, CDH18, CEND1, CFAP107, CFHR4, CHAMP1, CHST5, CIBAR2, CIMAP1A, CISH, CLDN34, CLEC6A, CNR2, CTSF, CYP4A11, CYP4A22, DCAF12L2, DCAF4L1, DCN, DCXR,
DEFA6, DLK1, DLX1, DNAH8, DNAJB13, DNTT, DRD3, DYNLRB2, ECE2, ECM1, EIF1AD, ELANE, EMC4, ENAH, ENTPD8, FADS3, FAM135A, FAM228A, FAM81B, FAM9C, FASTKD3, FBXO47, FEM1A, FGR, FLRT1,
FOXN4, FOXR1, FUT3, FXYD3, FXYD6, GATA4, GBP4, GGT7, GJA4, GJB1, GOLGA6B, GPR149, GPR50, GPR55, GPRC5D, GRAP2, GRK7, GRXCR2, GSK3A, GZMM, H1-4, H2BC3, HBZ, HES2, HGFAC,
HIBADH, HIC1, HLA-F, HPS3, HTRA4, IL15RA, IL1R1, IL23R, IL37, IL9R, INHA, INTS7, IRAG2, ITGA10, ITPKA, JAML, JMJD8, KATNA1, KCNH8, KCNMB1, KISS1, KLHDC2, KLK7, KRABD1, LANCL3,
LCT, LDB3, LGALS12, LIPH, LMX1A, LOC112694756, LOC124900192, LOXL4, LRRC74B, MAP3K5, MAP3K7CL, MED13L, MEI4, MGST2, MMP20, MOV10L1, MRPS30, MRPS31, MS4A13, MSC, MTMR11, MYH6, MYO7B, MZB1, NIPAL1,
NKX6-2, NOTUM, NPIPB7, NSMCE2, OR2A5, OR9K2, OTULINL, P2RX1, PAGE4, PAPOLB, PARP15, PARVG, PATE1, PCDHB11, PMCH, PNKD, POU3F2, PRAP1, PRDM10, PRRT1B, PRSS38, PRUNE2, PSD2, PTGDR2, PTPRC,
PUSL1, PWWP2B, PXK, PXT1, RASL11A, RHAG, RNF25, RNGTT, RUNDC1, RXYLT1, SAMD5, SCGN, SCNN1G, SEMA4C, SH2D6, SH3YL1, SIGLEC15, SIPA1L3, SLC12A3, SLC22A9, SLC23A3, SLC9A2, SLCO1B3, SNTN, SOAT1,
SOHLH1, SOWAHB, SPAM1, SPEGNB, SPINK4, SRL, SS18, SSC5D, STX16, SYTL5, TACR2, TAF1C, TAF9B, TBC1D26, TBCE, TBX19, TCF21, TDRD6, TERB1, THEM5, THSD7B, TMEM74B, TMPRSS7, TNFSF4, TPTE2,
TRPV3, VMO1, VPS26C, VWA7, VWC2L, WNT16, ZC2HC1B, ZDHHC11B, ZNF257, ZNF613, ZNF804B, ZNF831, ZSWIM2
